# GTF2F1 (DataSet_02_157)

Organism: Homo sapiens
Source: KnockTF
Method: differential expression after knockdown or knockout of a transcription factor or cofactor; direction is not given

Most changed genes, in the source's order (500):
DOCK5 C1orf141 ASB15 EBF1 RRAGD SORL1 MAGED4 SEMA3C SERPINB8 RUNX1T1 DNAH6 CYP11A1 PLXDC1 SLC22A17 TGFB2 KCNMA1 SGMS2 LOC100268168 SERINC4 PRAM1 PRKN EXD1 ZCWPW2 KCNH3 FRMD1
C9orf153 SIGLEC9 VCAN MX1 FHIP1A GTF2F1 NHSL1 UACA FARP1 AK5 KLHDC8A PRSS12 FAM110B CTSE SATB1 TNFRSF4 IRX4 NBEA EMX1 PLEKHA6 LAMA2 CAMK2B SYNE2 LGSN SH3RF2
LYNX1 RTKN2 H2AC16 INCA1 DUOX1 PRDM16 GASK1A LRIG1 SHD TFAP2B HES2 IL5RA MRO GREB1 NLRC5 KCNJ15 HLA-DPA1 LARGE1 ATP1A2 TLL2 TMPRSS5 FGG SBK1 OLAH UGT2B11
RAPGEF4 BIK MYCT1 HKDC1 CABP1 SLC17A8 THBS4 TFAP2E RPH3A ZFHX2 TACC2 ARK2C CLVS2 PPP1R3A CLEC18C CD200R1 SYN3 GTF2A1L TNFRSF6B MTUS2 TRPM1 ZSWIM5 GPT DCDC2B SH3D19
BST1 ACP3 HDAC9 GAS2 PDE1C NKG7 PI16 IL15 CHST15 BRSK2 ABLIM1 COL20A1 RASAL1 SLC4A9 PLCH2 FGD5 MYOZ3 SEMA3E RTL1 DLGAP3 CYP2U1 DNAAF8 CDC42EP5 LCN12 IFFO1
SLC9A7 KLF7 BTN1A1 MMRN1 ST14 MYO7B EYS KIRREL2 MNDA KCNJ4 FADS6 CGB7 CCT8L2 DGCR5 BICDL1 MYLK ZNF516 CLEC18A MYBPC2 CGB2 OAZ3 PPP1R14D SYTL2 LTF DPEP1
LAMC3 ADCYAP1R1 PCYT1B CACNG7 PMFBP1 MAGEA10 ST18 ACAN EXTL1 MYRIP GREM2 KIF19 ZNF470 MFAP3L FOXD4L5 PSPN DMKN ADCY9 CCDC146 POPDC2 ADRA1D ALDH8A1 RPPH1 UTS2 DISP2
CLDN4 PIGY SH3BP4 FGF18 KLK7 REPS2 RAB33A USHBP1 GLI1 ABCC2 CDO1 NLGN4X CNTN5 SYN2 NPY1R TMEM63C CMTM5 ANKRD33 SOAT2 PXT1 CSF1R SRPK3 EPS8L3 TBC1D30 FRMD6
NINL NEDD9 C1orf220 BOLL APOA2 GRIK5 MAP3K13 CADPS2 MCF2L GABRA2 ALS2CL MYH15 FBN3 SYCE1 FGFR1 ZP1 PGLYRP4 ADAM32 DGKG ITGAX GGN CPA2 MASP2 SYNPO2L PRKCE
TMC4 DYNC2H1 CTLA4 MT1H EPB41L4A TAC1 MAMLD1 TNFRSF9 CNGB1 CAMK2A CDHR2 TMEM40 NLRC4 SUSD2 AQP9 PLA2G2D KCNK15 EPHB2 TNS3 PI15 TMEM132B SLC13A5 MYO10 SLC5A10 IL7R
CIITA GRM8 TSHZ2 KCNH8 S1PR3 DMBT1 JAKMIP3 COL4A6 PCDHGA10 LOC93432 FLT1 TRIM2 SLC4A3 MGC16275 RPH3AL NGEF AS3MT ADAM22 RBM46 CREB3L3 TNFAIP6 HPGDS LILRB3 TMEM132A SPOCK2
WFDC3 MAPK8IP2 TNIP3 FRY SARDH NPHP1 SLC26A7 CDHR4 RTL5 SPIB ELF3 CD274 PGM1 ACP5 NECTIN1 FAAH LSP1 CPA4 HGD GCNT1 SCN8A MUC20 SLAMF7 ARHGEF5 MCOLN3
ATP2B3 GFPT2 PIK3R5 GLT1D1 RETREG1 SLC5A11 ISX OR4F21 TPRXL UNC5C C12orf75 UGT1A10 LOC100130950 MDGA1 TLN2 FAM106A GRIN1 ADCY4 TEKT5 GAPDHS C10orf95 ABCC11 S100A5 ZNF880 LOC100294362
TTC23L FLJ21408 SLC6A13 PTPRE DPYSL4 ALCAM LOC100134368 CORT MGAM GSDMC GRAMD2A ALDH3B1 PCBP3 TRIM61 IFI27L2 RUNDC3A ACOT2 ARHGAP40 GARIN1B SYCP3 HMCN1 F2RL1 LRRN4CL ARHGEF37 ERC2
CATSPER4 ZSCAN5B CELA2B AKT3 CAMK2D PHYHD1 PEG3 ARHGEF17 PHLDA1 CRB3 SSPOP CAPN3 ENAH ANGPTL4 PURG DYDC2 LRATD2 TUBA8 ISG20 MUC12 C1orf21 ADAM11 KRT79 DNAI4 HSPB6
ITGAM ZBTB20 ROPN1L MPO SDK2 SCGN IL11 IGFBP5 VRTN ZFHX3 CACNG8 LRRTM2 CHST7 GPR174 RBMS1 ABCA9 ABCA10 FAM167A RSPH10B NPHS1 PTPN13 SERPINF2 KLHL30 KRT27 SYNPO2
FAM170B SLC35D3 TMEM121B SRL GJA4 TOX RPA4 PCDHA4 SMCR5 LOC153910 PCDHGA7 NRXN2 NAALAD2 SLAIN1 LOC440173 SLC23A1 ABCC6P1 SH2B2 CA3 FCN3 H3-5 TSPAN18 DPY19L2 TANC1 DNAH7
CLEC1A PTCRA AIM2 H4C2 CFAP96 CUBN GBP3 MORN3 PROK1 PHETA2 LAT2 NPM2 SNORD22 CTNNA2 CD14 HAVCR1 COL8A2 SLC26A9 ZDBF2 DKFZp434J0226 REEP2 BEGAIN ZNF556 RAB40A GPR156
XKR9 CA9 MGAT5B IFIT1 GPNMB CCDC154 FSTL4 NTSR1 ANKRD6 CNTNAP4 NLRP4 LINC01600 CDK5R2 HEG1 GSTA2 RASL10B FREY1 PLAAT4 CLEC4A DPY19L2P3 CPA5 FGF21 ABTB2 ABCG4 C2orf72
SCN5A ARMC9 CYGB RUNX2 MYOZ1 KISS1R CPNE5 PEDS1-UBE2V1 REEP1 DDAH1 TEX12 TCEAL7 GPR55 CFAP184 TFAP2A PRKD1 LIPH HSF2BP VIPR1 VNN2 COL7A1 SLC16A3 PYROXD2 SGK1 SLC4A4
